Gene list: dehydrocholic acid-2023
Species: Homo sapiens
Database: Harmonizome dataset CMAP Signatures of Differentially Expressed Genes for Small Molecules
Set type: small molecule perturbation
Association: gene-small molecule associations by differential expression of gene following small molecule perturbation
Measurement: gene expression by microarray

Increased expression (100):
ACAN, ADK, AIRIM, AP1S1, ARAP2, BCL7A, CACFD1, CAST, CCPG1, CD101, CD2BP2, CD5, CDKN2C, CEP152, CETN1, CILP, CLIC5, COG5, CREB3, CTSS, CUL3, DDR1, DERL1, DIAPH1, DND1,
DSN1, DST, EIF4E, EIF4E2, ELMO2, EPHB4, FADS2, FCHO1, FOSL1, FYB1, GABRR2, GPX2, H3C6, HIRA, HNF1A, ID2, ITSN1, KIFC1, KLHL20, LPP, LRRN2, MAPK13, MFSD11, MIR9-1HG, MSH3,
NFKBIL1, NUP160, PAPPA2, PARG, PBX2, PCMTD2, PIGN, PIP5K1A, PLCB2, PLS1, PPP1R7, PPP3R1, PRPH2, PSG6, RAD21, RAD23B, RBBP5, RCAN1, RNF208, RP2, RPS6KB1, SERINC5, SIRT5, SLC25A24, SLC67A1,
SLCO3A1, SMG1, SMPD2, SPIDR, SPN, SPTSSA, SRD5A1, SRSF11, STIM1, STMN1, SUGP1, TAF1, TAF1A, TCP11L1, TNFAIP1, TPSG1, TXN2, UEVLD, UTP25, WDR19, YIPF2, YWHAH-AS1, ZC4H2, ZNF280D, ZNF79

Decreased expression (99):
- ACP6 (acid phosphatase 6, lysophosphatidic)
- ADM2 (adrenomedullin 2)
- AEN (apoptosis enhancing nuclease)
- ALPK1 (alpha kinase 1)
- ANXA6 (annexin A6)
- AQP2 (aquaporin 2)
- ARG1 (arginase 1)
- ASAP1-IT1 (ASAP1 intronic transcript 1)
- ASCC2 (activating signal cointegrator 1 complex subunit 2)
- ATP6V0E2 (ATPase H+ transporting V0 subunit e2)
- BCKDK (branched chain keto acid dehydrogenase kinase)
- BCL7C (BAF chromatin remodeling complex subunit BCL7C)
- CATSPERZ (catsper channel auxiliary subunit zeta)
- CBR1 (carbonyl reductase 1)
- CCNL2 (cyclin L2)
- CDCA3 (cell division cycle associated 3)
- CEP72 (centrosomal protein 72)
- CHST4 (carbohydrate sulfotransferase 4)
- CLK3 (CDC like kinase 3)
- CNP (2',3'-cyclic nucleotide 3' phosphodiesterase)
- CPTP (ceramide-1-phosphate transfer protein)
- CTAGE9 (CTAGE family member 9)
- CTDP1 (CTD phosphatase 1)
- DDB2 (damage specific DNA binding protein 2)
- EDAR (ectodysplasin A receptor)
- EDC3 (enhancer of mRNA decapping 3)
- ETS2 (ETS proto-oncogene 2, transcription factor)
- FAM193B (family with sequence similarity 193 member B)
- FBXL15 (F-box and leucine rich repeat protein 15)
- FKBP2 (FKBP prolyl isomerase 2)
- GAB2 (GRB2 associated binding protein 2)
- GALT (galactose-1-phosphate uridylyltransferase)
- GMPPA (GDP-mannose pyrophosphorylase A)
- GPALPP1 (GPALPP motifs containing 1)
- GSTM5 (glutathione S-transferase mu 5)
- H2BC12L (H2B clustered histone 12 like)
- HAGH (hydroxyacylglutathione hydrolase)
- IGKV1D-13 (immunoglobulin kappa variable 1D-13)
- IL4R (interleukin 4 receptor)
- ILK (integrin linked kinase)
- INA (internexin neuronal intermediate filament protein alpha)
- IP6K1 (inositol hexakisphosphate kinase 1)
- KCNMB1 (potassium calcium-activated channel subfamily M regulatory beta subunit 1)
- KCNN1 (potassium calcium-activated channel subfamily N member 1)
- KIFAP3 (kinesin associated protein 3)
- KRI1 (KRI1 homolog)
- LGALS9 (galectin 9)
- LRRC42 (leucine rich repeat containing 42)
- LTBR (lymphotoxin beta receptor)
- LZTR1 (leucine zipper like post translational regulator 1)
- MAGOHB (mago homolog B, exon junction complex subunit)
- MICALL2 (MICAL like 2)
- MNAT1 (MNAT1 component of CDK activating kinase)
- MXRA8 (matrix remodeling associated 8)
- NAPG (NSF attachment protein gamma)
- NAT9 (N-acetyltransferase 9)
- NCKAP1L (NCK associated protein 1 like)
- NPPA (natriuretic peptide A)
- NSD1 (nuclear receptor binding SET domain protein 1)
- NUBP2 (NUBP iron-sulfur cluster assembly factor 2, cytosolic)
- NUP93 (nucleoporin 93)
- NVL (nuclear VCP like)
- OR1F1 (olfactory receptor family 1 subfamily F member 1)
- P4HA1 (prolyl 4-hydroxylase subunit alpha 1)
- PAFAH1B3 (platelet activating factor acetylhydrolase 1b catalytic subunit 3)
- PALM (paralemmin)
- PAN2 (poly(A) specific ribonuclease subunit PAN2)
- PCSK7 (proprotein convertase subtilisin/kexin type 7)
- PEX12 (peroxisomal biogenesis factor 12)
- PHLDA2 (pleckstrin homology like domain family A member 2)
- PHLDA3 (pleckstrin homology like domain family A member 3)
- PMEL (premelanosome protein)
- PPDPF (pancreatic progenitor cell differentiation and proliferation factor)
- RAB5C (RAB5C, member RAS oncogene family)
- RABEPK (Rab9 effector protein with kelch motifs)
- RAD9A (RAD9 checkpoint clamp component A)
- RBM47 (RNA binding motif protein 47)
- RBMS3 (RNA binding motif single stranded interacting protein 3)
- RHBDD3 (rhomboid domain containing 3)
- SLC35H1 (solute carrier family 35 member H1)
- SLC50A1 (solute carrier family 50 member 1)
- SLC8B1 (solute carrier family 8 member B1)
- SLC9A1 (solute carrier family 9 member A1)
- SMAD7 (SMAD family member 7)
- TIAM2 (TIAM Rac1 associated GEF 2)
- TMEM14A (transmembrane protein 14A)
- TMEM158 (transmembrane protein 158)
- TMEM214 (transmembrane protein 214)
- TUBA4B (tubulin alpha 4b)
- TYW2 (tRNA wybutosine-synthesizing protein 2)
- UBE2L6 (ubiquitin conjugating enzyme E2 L6)
- UCKL1 (uridine-cytidine kinase 1 like 1)
- UNKL (unk like zinc finger)
- USP5 (ubiquitin specific peptidase 5)
- VPS39 (VPS39 subunit of HOPS complex)
- YY2 (YY2 transcription factor)
- ZCCHC8 (zinc finger CCHC-type containing 8)
- ZNF33B (zinc finger protein 33B)
- ZNF408 (zinc finger protein 408)
